Organism: Homo sapiens
Source: Harmonizome dataset LINCS L1000 CMAP Signatures of Differentially Expressed Genes for Small Molecules
Set type: small molecule perturbation
Association: gene-small molecule associations by differential expression of gene following small molecule perturbation
Measurement: gene expression by L1000 assay

Increased expression (154):
1060P11.3, ABHD4, ABLIM1, ACVR1, ADM, AKR1B10, AKR1C1, AKR1C2, AKR1C3, ALB, ANXA1, AREG, ARHGEF2, ASNS, ASS1, ATF3, ATF4, BTG1, BTG2, CARS1, CBS, CCL20, CD163, CD44, CD55,
CDKN1A, CEBPD, COMP, CTSL, CXCL8, CYP1A1, DARS1, DDIT3, DDIT4, DEPP1, DUSP4, DUSP5, EFNA1, EIF4EBP1, EIF5, EPAS1, EPHX1, ETS2, FN1, FNDC3B, FOSL1, FTH1, FZD5, GADD45A, GARS1,
GCLC, GCLM, GDF15, GPX2, GRB10, H2AC6, HMOX1, HSPA6, IARS1, ICAM1, ID1, IER5, IFI27, IFRD1, IGF2BP3, IL32, IRF1, ISG20, ISLR, JUNB, KDM7A, KIZ, KLF5, KLF6, KRT17,
KYNU, LAMB3, MAFF, MAFG, MAP1B, MTSS1, MYC, NAMPT, NFIL3, NFKBIA, NIBAN1, NUPR1, PEG3, PELI1, PHGDH, PHLDA1, PIR, PLPP3, PNRC1, PRNP, PSAT1, RAP1GAP, RBMS1, RELB, RGCC,
RIOK3, RIPK2, RND3, ROBO1, RPS6KA2, RRAGC, S100A2, S100P, SARS1, SAT1, SCG5, SCRG1, SDC4, SERPINB1, SERPINF1, SERTAD2, SLC2A6, SLC3A2, SLC7A11, SLC7A7, SMOX, SNAI2, SOD2, SOX4, SPRED2,
SQSTM1, STC2, TES, TF, TGIF1, TIPARP, TKT, TM4SF1, TNFAIP2, TNFAIP3, TNFRSF21, TP53I3, TRIB1, TRIM16, TSKU, TUBB2B, TXNRD1, UCHL1, UPP1, VCAM1, VEGFA, WARS1, WDR45, XIST, YARS1,
ZBTB20, ZFAND5, ZFP36L1, ZNF91

Decreased expression (133):
BASP1, POLE2, RACGAP1, PTTG1, MELK, TMEM14A, HOXC6, EVL, ARL6IP1, MAD2L1, NPY, NT5DC2, KIF11, PCNA, CETN2, EMP2, CDC6, EFNB2, PGRMC1, TK1, CDC42, MCM6, TRIP13, NR2F2, LGR4,
GNG11, B3GNT1, GMNN, DLGAP5, TUBA1A, AGR2, POLR2L, GTSE1, DCPH1, BIRC5, SKP2, PPIH, KANK2, CDK1, BAG3, AKT1, TCN1, MCM2, STMN1, CDC25A, CENPM, PRC1, NCAPH, ASPM, CCNA2,
SUV39H1, DDX3Y, CMC2, GINS2, ATP5IF1, STRA13, H2AX, ENC1, RUSC1, NCAPG2, CENPA, DNAJC9, E2F8, ZWINT, TOP2A, MKI67, DTL, MCM10, MCM5, TMEM106C, GHR, MYCBP, TSPAN13, SPAG5, ARG1,
MYBL2, ATAD2, TACC3, NPY1R, UQCR10, RFC5, HEXIM1, KIF20A, FEN1, CRISP3, POLA2, SNRNP25, TFF3, CDC45, PCLAF, SPC25, RRM2, CENPN, IGFBP5, PLK1, NCAPD3, TYMS, FANCI, NRGN, LMNB1,
SHCBP1, TSPYL5, HS3ST1, ASF1B, SELENOW, MCM3, UBE2S, TM7SF2, H2AZ1, GATA3, FHL1, TMEM164, NHERF1, UBE2C, GINS1, KIF14, CA12, ICMT, AP2S1, ESPL1, CDK2, SLC37A4, SPDEF, NME4, CXCL12,
MCAM, FOXM1, DHFR, NUSAP1, LIG1, CCNF, TNFSF10, TRAPPC4

Gene list: BRD-K51816706_-666_MCF7_24.0_h_10.0_um
